K562 REGORAFENIB 1ΜM 24H
Homo sapiens, Enrichr library Sciplex Drug Perturbation Signatures 2025

Set type: genes differentially expressed after treatment with a drug or compound
Resource: https://jaspar.elixir.no/

Up-regulated or higher (500):
GCLC, PPP1R12B, ECE1, DYM, UBAC1, SEC23B, ARID2, CERS6, RPS8, EIF6, RNF19A, DCUN1D1, MEIS2, AGGF1, ATP2A3, RAB27B, PJA2, ANO10, LSM7, SDAD1, SYNCRIP, CASS4, MTCH2, PACS1, TLN1,
PTEN, TLK1, SMCHD1, BCLAF1, BACH2, RPS11, MBNL2, MBNL1, CCDC18, KPNA4, WDFY3, USP32, TIMM29, NEMF, IGF1R, CMIP, RNF130, LMAN2, ACVR1B, KBTBD2, SF3B1, PGRMC1, DLG1, RNF149, CDK6,
STING1, GMPR, USP47, ATP11C, PTPRC, ZMYM4, SSBP2, APBB2, BRD4, ATAD2, HDAC2, CSNK2A2, DNAAF5, NKTR, PPM1H, FBXO38, HPS5, WASF2, TGOLN2, CDK13, RPL18, NUCB2, RSL24D1, AKAP11, LIMK1,
IGF2R, RPS21, NFATC3, PPP2CB, ASXL2, APBA2, PRKACB, CTSC, FANCC, NUP214, TOX4, PDS5A, REEP5, PIK3CB, TMEM184C, MRPS25, AGR2, CD52, ITPR1, TTLL10, BRD1, BTBD9, PRELID1, AFG2A, ATP5MF,
SKIC3, CEP89, MYO18B, R3HDM2, LYPLAL1, FAM78A, CEP350, SERPINH1, ZEB2, ARHGEF2, RAB5A, KDM1A, LPIN1, PI4KA, MYB, RRP36, VPS13C, RNF4, PABPC1, MARCHF6, RBBP5, EIF4G2, VOPP1, MARCKSL1, RPS7,
PRCC, ATG9A, MAPK8, SQLE, RPS29, NQO2, TUG1, CTNNB1, SMURF1, IL6ST, UBE3A, SPC25, GOSR1, CNST, AGAP1, GALNT10, NEK7, MTIF2, ARHGEF6, DOCK2, ABHD3, MINK1, PPP1R9B, RAB35, RARS2,
TOP2B, SMAD2, GLG1, FAM204A, SLC39A11, CALN1, FBXL17, UBN2, PDIA3, MAX, TRAPPC12, DDX6, RC3H1, ITGA5, ACVR1, CHD1L, MAST4, SFXN4, CYB5B, SSR2, NT5DC2, MACROD1, CCNY, NGLY1, TMSB10,
R3HDM1, ICE1, SFMBT2, CDK11B, TMED10, TNPO3, ATG10, FBL, KRT8, ACTN4, PLCL1, EPHB4, NUDT3, USP12, CHD9, ANK3, GTF2E2, EPC2, DLG5, ASCC3, THRAP3, ACTR2, PHGDH, NSMCE2, SRSF4,
NT5C2, SHROOM1, SYNJ2, TSG101, GTPBP4, TNKS, ST8SIA6, RB1, SECISBP2L, MAPK6, HIBADH, PTPRR, IQGAP1, XRN1, VPS72, TFPI, RCSD1, TRPS1, NAA35, CMC4, DFFA, ST3GAL3, CNOT10, MLH1, BRD7,
SMARCC2, HILPDA, FKBP5, RPS24, EIPR1, SRRM1, ARID1A, SLC7A5, RPLP2, ARHGAP24, ENSA, TMEM64, MAP3K20, MAPK8IP3, PIGL, UBE2D2, DSCAM, PUS7, DHDDS, OGDH, RAP1GDS1, CAPN2, REXO5, SYNGAP1, ZC3H18,
MAP3K7, USP15, SRFBP1, ANAPC10, TSC22D4, RYBP, ESYT2, SLTM, ARHGAP18, VHL, FYB1, PDE3B, RPL3, APIP, LATS1, FBXW11, SPTBN1, CAMTA1, TMEM263, WASL, FARS2, PARD3B, SET, RBM39, ARID3B,
PWWP2A, PRRC2C, ESRRB, NRIP1, BICRAL, TAMM41, ETV6, DPY19L3, MTMR14, LAMP2, GAPDH, PRKCB, ARL15, RHBDD1, ERGIC2, UGGT2, S100PBP, LRP1B, ST6GAL1, EPB41L2, CAPZA1, DHCR7, HOMER1, BABAM2, PMM2,
PRPF40A, NAV1, PRAME, DCAF5, TMEM108, DNPEP, CHD4, UBE4B, STXBP5, ABCF2, SRSF11, RUNX1, SOD2, SLC39A6, MLLT10, SMYD3, RBBP7, COMT, HSPA8, STK24, VAMP2, FYRD1, EXOC6, MYADM, SDHB,
LRRC8B, PKN2, TNRC18, CRTAP, APPBP2, CEP152, DEK, RBM15, KDM7A, NEBL, NUDT21, MAP4K3, TRAPPC3, IQGAP2, CCDC6, ZNF83, PRKCE, POLR1B, HNRNPA2B1, TMCC1, PIP4K2A, STAT5B, SEC63, CRPPA, ZNF280D,
TXNIP, ORC5, PRKD2, DCTN5, INTS6, DDHD1, NUCKS1, SPRED2, PLCG1, AFG1L, RPL7L1, USP22, PARD6B, UBAP1, ARHGAP35, LYRM4, PEX14, ZC3HAV1, VPS13A, MACF1, MED23, TUSC3, LARGE1, MYLIP, ZHX3,
CSTF3, SUCLG2, MYO1D, HLCS, CCND3, ADGRV1, RREB1, PLEKHB2, PHYKPL, TARS1, PDPK1, KNTC1, KIF13A, MBTPS2, SPPL3, ST7L, BAG2, NFE2L1, CHCHD3, TMCO1, CATSPERB, CUX1, ZNF217, MSH3, THOC1,
TXN2, PRIM2, NUCB1, SLC25A12, ATP6V0E1, ARIH1, LCORL, H1-2, AFDN, SULF2, UBL4A, RPS6, UQCRH, TUBA1B, ARHGAP6, ATP5MJ, FOXP1, SPNS1, AHNAK, RERE, SETD2, DNAJC6, VIRMA, MAU2, RAB31,
DIAPH1, LMBR1, DSG2, EDEM3, MTMR3, NUP153, KIAA0232, IPO11, CC2D1A, WDR70, DECR1, CALU, AHCTF1, GBA2, RPS3A, FANCL, SUPT6H, COA1, GAB2, RAPGEF1, MARCHF3, TBC1D14, MAML2, SEC31A, VPS8,
MANBA, SCML2, TPM4, BCAS3, TMEM267, NCOA2, EIF3D, ESR1, BAZ2A, SIL1, ARRB1, PKP4, GRAP2, CTCF, BAZ1B, FNBP1, DHTKD1, ANKS1A, YWHAE, SLC35F2, SFI1, RBFOX2, TNRC6A, TTL, ANTXR2,
COG3, RNF10, BLM, PSMD5, TUBD1, INSIG1, RBM6, GDI2, NCOA1, ESYT1, HIPK2, ST3GAL2, CPPED1, TMEM120B, SLC19A1, CD53, GAN, NDE1, UBXN7, PARD3, TM9SF4, BRCA2, PAN3, CFAP70, SREBF1

Down-regulated or lower (499):
ABCA7 ABCC4 ABL1 ACACA ACBD3 ACER3 ACOT7 ACSL4 ACYP2 ADD3 ADGRE5 ADIPOR2 ADPGK AGAP3 AGFG1 AGO3 AGPAT4 AIG1 AKAP8L AKAP9 AKIRIN1 ALG13 AMMECR1 ANKRD10 ANKRD17
ANKRD26 ANKS3 ANXA1 ANXA7 AOPEP AP3D1 ARHGAP15 ARL6IP6 ARMC8 ASH1L ASH2L ASPM ASXL1 ATG2B ATG7 ATP11A ATP2A2 ATP2C1 ATP5F1D ATXN2 AUH AZIN1 B3GALNT2 BAZ2B BCAT1
BCAT2 BFAR BIN3 BIRC6 BLVRB BRAF BRIP1 BTF3L4 BUB1 CABIN1 CAMSAP1 CANX CAPRIN1 CAPZA2 CARS1 CASP8AP2 CCAR1 CCDC57 CCT5 CD164 CDC25C CDC27 CDC37 CDC42BPA CDR2
CEP128 CEP170 CEP192 CHD8 CHORDC1 CLASP1 CLASP2 CLIP1 CLPTM1 CLTC CNN2 CNTNAP2 COG5 COG7 COPA COX4I1 CPED1 CPNE8 CR1L CREBBP CRK CSMD1 CSNK1D CSPP1 DCAF12
DCAF17 DCAF7 DCP2 DDX50 DENND1A DENND5A DESI2 DLGAP3 DNAJC1 DNAJC11 DNAJC2 DNMT1 DOCK8 DPP8 DRC8 DYNC1H1 DYNC2I1 DYRK1A EDARADD EEF2 EGLN3 EHBP1 EIF3H EIF5AL1 ELAPOR2
ELAVL1 ELOVL6 ELP3 EML4 ENOSF1 EPB41 ERP44 ETFA EXT2 FAF1 FAM120B FAM13A FAM13B FAM222B FAR1 FASN FBXL13 FBXO28 FBXO31 FBXO42 FCHO2 FDFT1 FHIT FKBP14 FN1
FRRS1 FUBP1 G2E3 GAB3 GALNT1 GAPVD1 GART GATD1 GDA GFOD2 GLB1 GLUL GMCL1 GNAQ GNB1 GNPDA1 GOLGA2 GOLGA4 GOLM2 GOT2 GPBP1 GPC5 GRB2 GSTP1 H2AC6
HBG1 HBG2 HBZ HDAC7 HECTD1 HERC4 HMGCS1 HNRNPF HNRNPR HNRNPU HSDL2 HSP90AA1 HSP90B1 HSPG2 IFNAR1 IGF2BP2 IKZF1 ILF3 IMMP1L IMMP2L ING3 IPO7 IPO9 ITFG1 ITPRIP
JARID2 KCNQ5 KDELR1 KDM2A KHDC4 KIAA0319L KIAA1958 KIF14 KLHL22 KLHL24 KMT2A KMT2E KNOP1 KPNA6 LARP1 LEPROTL1 LIN28B LNPK LRBA LRIF1 LTN1 MACO1 MAN1A1 MAN2A1 MAP2K1
MAP2K2 MAP4 MAP7 MAP7D3 MAPK1 MAPK14 MAPKAP1 MAPKAPK5 MAPKBP1 MAPRE2 MARCHF7 MARK3 MBOAT7 MCM4 MCPH1 MCU MDH2 MED13 MED15 METTL15 METTL5 MFSD11 MGA MGRN1 MINDY2
MLXIP MRPL13 MSN MTA3 MTDH MTF2 MTHFD1L MUSK MYDGF N4BP2L2 NAA25 NAP1L1 NBEAL1 NCAM2 NCOA4 NCOA7 NDUFB9 NDUFS4 NEK1 NLK NLN NMT1 NPLOC4 NR2C2 NR6A1
NRDC NUP160 NUP54 NUP98 OXSR1 PAFAH1B1 PAICS PCDH9 PDCD6 PDE11A PDE4D PDIA5 PDSS1 PDSS2 PHACTR2 PHF20 PHTF2 PICALM PIGU PIP5K1B PKIB PKM PLCD1 POLR3A POU6F2
PPIB PPIL2 PPP2R5A PPP2R5C PPP6C PPP6R3 PRKAR1B PRKCA PRKCSH PRMT3 PROC PRPF38B PSMA3 PTDSS2 PTGES3 PTK2 PTPN11 PTPN4 PTPN7 PTPRJ PTPRS PUM2 QSER1 RAB10 RAB11FIP1
RAB27A RABGAP1L RABGEF1 RALGAPA1 RALY RANBP9 RANGAP1 RASA2 RC3H2 RELN REV3L RFWD3 RHAG RHOA RHOBTB3 RHOT1 RINT1 RIPOR3 RNF111 RNF38 ROCK2 RPL15 RPL27A RPL31 RPL34
RPL9 RPLP0 RPLP1 RPS12 RPS16 RRP1B RSRC1 RUSC2 SAFB SAMD1 SAMD4B SCAF8 SCAP SCLT1 SCN9A SEC16A SEC24D SEL1L SEPTIN6 SERPINB6 SETD5 SF3B3 SFTPA2 SGMS1 SH2B3
SH3D19 SIK3 SIRAL2 SKA2 SLC16A1 SLC1A5 SLC20A2 SLC25A13 SLC25A21 SLC25A33 SLC25A37 SLC2A3 SLC38A1 SLC6A6 SLX4IP SMAD5 SMARCC1 SMPD4 SND1 SNTB2 SNX24 SOAT1 SPATS2L SPCS2 SRPK1
SRPK2 SSH2 SSR1 STIL STRN3 STT3A STX12 TAB2 TAC4 TAF1 TAF15 TANK TAPBP TBC1D5 TBCK TCEA1 TCF12 TCF3 TCF7L2 TENM1 TENT2 TEX10 TEX2 TFRC TIAM2
TIMM17A TJP1 TMBIM6 TMC6 TMED5 TMEM168 TMEM181 TNFAIP8 TNPO2 TPX2 TRIM11 TRIM27 TRMU TRNAU1AP TRPC4AP TRPM7 TRRAP TSLIG1 TUBB6 TULP4 TUT4 TXNRD2 TYW1 UAP1 UBA2
UBA3 UBE2H UBE2K UBE2L3 UBE3C UBE4A UBP1 UBR1 UBXN2A UPF3B URB1 USP33 USP48 USP8 VAPA VARS1 VPS13D VPS39 VTI1A WDFY1 WDR20 WDR26 WDR4 WDR44 WDR47
WNK1 WWC2 WWOX XPO4 XPO7 XRCC5 YARS1 YES1 ZBTB20 ZDHHC20 ZFAND3 ZFAND6 ZFR ZMYM2 ZMYND8 ZNF207 ZNF276 ZNF292 ZNF318 ZNF367 ZNF609 ZNF644 ZNF782 ZRANB3
